BRD-K92571446_WZ-3105_SKBR3_3_h_1.11_um
Homo sapiens, Harmonizome dataset LINCS L1000 CMAP Signatures of Differentially Expressed Genes for Small Molecules

Set type: small molecule perturbation
Association: gene-small molecule associations by differential expression of gene following small molecule perturbation
Measurement: gene expression by L1000 assay

Increased expression (83):
- HACD2 (3-hydroxyacyl-CoA dehydratase 2)
- IGFBP2 (insulin like growth factor binding protein 2)
- RBP1 (retinol binding protein 1)
- PRKACB (protein kinase cAMP-activated catalytic subunit beta)
- BEX1 (brain expressed X-linked 1)
- CLDN10 (claudin 10)
- SERPINA1 (serpin family A member 1)
- IFT57 (intraflagellar transport 57)
- FOS (Fos proto-oncogene, AP-1 transcription factor subunit)
- SNX10 (sorting nexin 10)
- EPHA3 (EPH receptor A3)
- CDH2 (cadherin 2)
- FOSB (FosB proto-oncogene, AP-1 transcription factor subunit)
- KRT18 (keratin 18)
- THBS2 (thrombospondin 2)
- DCN (decorin)
- SLC39A8 (solute carrier family 39 member 8)
- 1060P11.3
- HLA-DPB1 (major histocompatibility complex, class II, DP beta 1)
- FOLR1 (folate receptor alpha)
- P3H2 (prolyl 3-hydroxylase 2)
- GADD45B (growth arrest and DNA damage inducible beta)
- COL9A3 (collagen type IX alpha 3 chain)
- PCK1 (phosphoenolpyruvate carboxykinase 1)
- CAPN1 (calpain 1)
- RPS4Y1 (ribosomal protein S4 Y-linked 1)
- SLC4A4 (solute carrier family 4 member 4)
- CHRDL1 (chordin like 1)
- STXBP2 (syntaxin binding protein 2)
- AKAP12 (A-kinase anchoring protein 12)
- CHEK2 (checkpoint kinase 2)
- NMU (neuromedin U)
- HAPLN1 (hyaluronan and proteoglycan link protein 1)
- MSLN (mesothelin)
- PRKAR2B (protein kinase cAMP-dependent type II regulatory subunit beta)
- CLIC5 (CLIC family member 5)
- GPM6A (glycoprotein M6A)
- TSC22D1 (TSC22 domain family member 1)
- TMT1A (thiol methyltransferase 1A)
- H2BC5 (H2B clustered histone 5)
- H1-2 (H1.2 linker histone, cluster member)
- WIF1 (Wnt inhibitory factor 1)
- FTH1 (ferritin heavy chain 1)
- TUSC3 (tumor suppressor candidate 3)
- SERPINE2 (serpin family E member 2)
- H2BC12L (H2B clustered histone 12 like)
- UGT2B28 (UDP glucuronosyltransferase family 2 member B28)
- COMP (cartilage oligomeric matrix protein)
- PLBD1 (phospholipase B domain containing 1)
- IMPA2 (inositol monophosphatase 2)
- ALDH3A2 (aldehyde dehydrogenase 3 family member A2)
- MSN (moesin)
- TFPI2 (tissue factor pathway inhibitor 2)
- MGP (matrix Gla protein)
- LTA4H (leukotriene A4 hydrolase)
- SAT1 (spermidine/spermine N1-acetyltransferase 1)
- SORD (sorbitol dehydrogenase)
- DNPH1 (2'-deoxynucleoside 5'-phosphate N-hydrolase 1)
- LSM4 (LSM4 homolog, U6 small nuclear RNA and mRNA degradation associated)
- IER3 (immediate early response 3)
- SEMA3A (semaphorin 3A)
- MAOA (monoamine oxidase A)
- PECAM1 (platelet and endothelial cell adhesion molecule 1)
- SLC26A2 (solute carrier family 26 member 2)
- PDIA3 (protein disulfide isomerase family A member 3)
- DDX3Y (DEAD-box helicase 3 Y-linked)
- PRCP (prolylcarboxypeptidase)
- STEAP1 (STEAP family member 1)
- NEAT1 (nuclear paraspeckle assembly transcript 1)
- BSCL2 (BSCL2 lipid droplet biogenesis associated, seipin)
- PLAT (plasminogen activator, tissue type)
- GPX3 (glutathione peroxidase 3)
- SCG2 (secretogranin II)
- HSD17B4 (hydroxysteroid 17-beta dehydrogenase 4)
- VIM (vimentin)
- SCNN1A (sodium channel epithelial 1 subunit alpha)
- VWA5A (von Willebrand factor A domain containing 5A)
- MAOB (monoamine oxidase B)
- ADD3 (adducin 3)
- DUSP1 (dual specificity phosphatase 1)
- LAMA3 (laminin subunit alpha 3)
- ALDH1A3 (aldehyde dehydrogenase 1 family member A3)
- EIF1 (eukaryotic translation initiation factor 1)

Decreased expression (71):
CDKN1B, IGKV4-1, CXCL13, MAPK6, MYC, CDKN1A, ARID4B, WAC, CDC25A, CHIC2, MARCKS, CHD7, NRIP1, HERPUD1, AURKA, IGKV1-5, CDCA4, PLAGL2, SCAF8, TICAM1, CSNK1D, SPATA2, TSC22D2, BASP1, DYRK1A,
GATA3, WDR37, SLC2A5, CCNF, FZD7, DCLRE1C, NET1, WEE1, SETD5, IGL, ISG20L2, CANT1, PIK3R3, ZNF217, TFAP2A, NFIL3, TBPL1, S100A7, KYNU, ATP2A2, LRIG1, ADM, DNAJB1, PPIF, S100P,
ZMIZ1, TBX3, SLC30A1, HSPA14, POGK, GABPB1, FOXO1, BAMBI, CCNE2, XBP1, NUP62, SAMD4A, IER5, TIPARP, KDM3A, PFKFB3, ADO, GTPBP4, ZFP36L2, IL2RB, RPP38
